Organism: Homo sapiens
Source: Harmonizome dataset LINCS L1000 CMAP Signatures of Differentially Expressed Genes for Small Molecules
Set type: small molecule perturbation
Association: gene-small molecule associations by differential expression of gene following small molecule perturbation
Measurement: gene expression by L1000 assay

Increased expression (210):
1060P11.3, AAMDC, ABCA7, ACAA1, ACLY, ADA, AKR1B1, ALDOB, ALDOC, ALOX5, APLP1, ARHGEF18, ARHGEF3, ARL4C, ATF3, ATP1B1, BNIP3L, BPGM, BTG2, C1QTNF3, CACNA2D2, CADM1, CALCOCO2, CAV2, CCNG2,
CD47, CD55, CDK5, CDKN1C, CEMIP2, CHCHD7, CHGB, CHI3L2, CITED2, CKB, CLIC5, COL1A1, COMP, CORO1C, CPVL, CYB5A, CYB5R1, CYFIP2, CYP17A1, DDIT4, DDR2, DHRS2, DMXL2, DNAJB2, DNAJC6,
DUSP5, EPHX1, ETV5, EVI2A, EZR, FADS1, FAM117A, FBLN5, FBXO2, FN1, FOLR1, FOXO4, FTH1, FUCA1, FXYD2, FXYD6, GABARAPL2, GDPD5, GLRX, GLS, GM2A, GNAI2, GNS, GRK5, GSTA1,
GSTA4, GSTP1, GULP1, H1-2, H2AC6, H2BC21, H2BC5, HGF, HMGCS1, HMOX1, HSD17B11, ID2, ID3, IDI1, IFI6, IFT57, IGFBP3, IL11RA, IL13RA2, IL32, INSIG1, INSR, ITM2C, KCNK3, KIDINS220,
KIF1A, L1CAM, LBH, LGALS1, LGMN, LIMCH1, LIPA, LPCAT1, LPIN1, LPXN, MAGEB2, MAN2B1, MAOB, MAPRE2, MARCHF2, MFAP2, MGST3, MIR22HG, MPP1, MSMO1, MVP, MXI1, MXRA7, NARF, NCAM1,
NDNF, NDRG1, NEU1, NME7, NPC1, NPC2, NPTX2, NR4A1, PAIP2B, PBXIP1, PCDH9, PCSK1N, PCSK5, PDE6D, PEG10, PIK3R3, PLA2G15, PLIN2, POR, PRAF2, PRDX2, PRSS3, PSAP, PTGDS, RAB29,
RAD9A, REEP1, RGL1, RGS2, RIOK3, RMC1, RNASE1, RPS6KA2, RRAGD, RRAS, SAT1, SCG5, SCPEP1, SERINC3, SERPINE2, SERPINI1, SFTPC, SFXN3, SH3BGRL3, SHC1, SKAP2, SLC14A1, SLC30A1, SLC31A2, SLC6A8,
SLC7A7, SMYD3, SOX2, SPTSSA, SRGN, SST, STAR, STAT1, STOM, STX1A, TAX1BP1, TCEAL2, TCF21, TGFBI, TIMP2, TKTL1, TM7SF2, TMSB15A, TNFSF10, TNFSF9, TPP1, TRAK2, TRIM2, TSPAN3, TUBA4A,
TUBB2B, TUFT1, TXNIP, TXNRD1, UCHL1, WIPI1, WWC3, WWTR1, YPEL5, ZDHHC11

Decreased expression (242):
ADH1C, ADI1, ADIRF, AGR2, ALDH3B2, ALDH5A1, ANK3, ANO1, ANP32B, ANXA1, ASPM, ATF5, AURKA, BCLAF1, BDH1, BIRC5, BUB1, C1QBP, C6orf62, CA12, CBFB, CCNA2, CCNB2, CCND1, CDC20,
CDC25A, CDCA8, CDK2AP1, CDT1, CELF2, CENPA, CENPN, CEP55, CHEK1, CKAP4, CRYBG1, CTPS2, CYB561, DBF4, DCPH1, DDX21, DEPDC1, DKC1, DKK1, DLC1, DLGAP5, DNAJC2, DNAJC9, DPH2, DUT,
E2F8, ECPAS, ECT2, EIF5, EIF5A, EPCAM, ERBB2, ESPL1, ESR1, ESRP1, ESRP2, EXOSC8, F12, FANCI, FBXO5, FEN1, FHL2, FJX1, FOXA1, FOXM1, FXN, FXYD3, GABRP, GATA3, GINS1,
GINS2, GINS3, GLUD1, GNL3, GRWD1, GTF3A, GTSE1, HDDC2, HDGF, HDGFL3, HJURP, HMGB2, HMMR, HNRNPAB, HOXB2, HSPA8, HSPH1, IFRD2, IGF1, IGF1R, IGFBP7, IL1RN, INPP4B, IRAK1, ITGB5,
KIF11, KIF15, KIF20A, KIF23, KIF2C, KIF4A, KLK10, KPNB1, KRT13, KRT14, KRT15, KRT5, LIMS1, LMNB1, LMNB2, LRIG1, MAD2L1, MAFF, MAK16, MARCKS, MCCC2, MCM10, MCM2, MCM3, MCM5,
MCM7, MDK, MELK, METTL1, MGLL, MKI67, MLPH, MREG, MRPL15, MRPS30, MRPS35, MSMB, MTARC1, MTHFD1, MUC1, MUC5B, MXRA5, MYC, MYO5C, NBN, NCAPG, NCAPH, NDC1, NDC80, NETO2,
NFKB1, NHP2, NME4, NOP16, NPM1, NRIP1, NSD2, NSMAF, OGFOD3, P4HTM, PAICS, PATZ1, PBK, PBX1, PCBD1, PCLAF, PLBD1, PLK1, PLK4, POLR3E, PPIF, PPRC1, PRC1, PRR7, PRSS23,
PTX3, RAB25, RACGAP1, RAD51, RBPMS, RCN1, RFC3, RGS5, RIPK2, RRM2, RRS1, S100A14, S100A2, SCUBE2, SEMA3C, SENP6, SFPQ, SHCBP1, SLC19A1, SLC25A15, SLC27A2, SLC2A10, SLC39A6, SLC6A14, SLC7A1,
SMC2, SMC4, SORBS3, SORL1, SPC25, SPDEF, SPON2, SRM, SRSF7, STAT6, SUMO3, SUV39H1, SYBU, SYNCRIP, SYPL1, TACC3, TACSTD2, TCERG1, TFF1, TFF3, THBS4, TLCD3A, TMPO, TOP2A, TP53,
TPBG, TPX2, TRIM22, TRIP13, TRIP6, TSEN2, TSKU, TTC39A, TTK, TYMS, UBE2C, UGDH, WWP1, XBP1, YWHAE, ZHX2, ZWINT

Gene list: BRD-K22503835_-666_MCF7_24.0_h_10.0_um
